Organism: Homo sapiens
Source: Enrichr library LINCS L1000 Chem Pert
Set type: genes differentially expressed after treatment with a drug or compound
Resource: https://clue.io/

Up-regulated or higher (20):
- PMPCA (peptidase, mitochondrial processing subunit alpha)
- ZZEF1 (zinc finger ZZ-type and EF-hand domain containing 1)
- GPX1 (glutathione peroxidase 1)
- ST3GAL6 (ST3 beta-galactoside alpha-2,3-sialyltransferase 6)
- BABAM2 (BRISC and BRCA1 A complex member 2)
- NOLC1 (nucleolar and coiled-body phosphoprotein 1)
- MAST2 (microtubule associated serine/threonine kinase 2)
- CYP2A7 (cytochrome P450 family 2 subfamily A member 7)
- ZYX (zyxin)
- PTK2B (protein tyrosine kinase 2 beta)
- RARB (retinoic acid receptor beta)
- ZSCAN12 (zinc finger and SCAN domain containing 12)
- RETREG2 (reticulophagy regulator family member 2)
- PNLIPRP2 (pancreatic lipase related protein 2 (gene/pseudogene))
- GNA15 (G protein subunit alpha 15)
- CLDN18 (claudin 18)
- TACC2 (transforming acidic coiled-coil containing protein 2)
- ITGB3 (integrin subunit beta 3)
- NR2F6 (nuclear receptor subfamily 2 group F member 6)
- GAP43 (growth associated protein 43)

Down-regulated or lower (15):
- BIRC5 (baculoviral IAP repeat containing 5)
- BRD3OS (BRD3 opposite strand)
- CHD8 (chromodomain helicase DNA binding protein 8)
- DNAJC22 (DnaJ heat shock protein family (Hsp40) member C22)
- EEF1D (eukaryotic translation elongation factor 1 delta)
- GATA1 (GATA binding protein 1)
- INHBE (inhibin subunit beta E)
- KTN1 (kinectin 1)
- NRG1 (neuregulin 1)
- PPP2R5D (protein phosphatase 2 regulatory subunit B'delta)
- PREPL (prolyl endopeptidase like)
- RTF2 (replication termination factor 2)
- ZWILCH (zwilch kinetochore protein)
- ZXDB (zinc finger X-linked duplicated B)
- ZXDC (ZXD family zinc finger C)

Set: CPC007 A375 6H-BRD-A98248982-10.0
